MGS1275 Murine heart FASN overexpression v WT GSE49351
Mus musculus, Enrichr library SysMyo Muscle Gene Sets

Study: GSE49351
Set type: genes differentially expressed in disease samples or models against controls
Resource: http://sys-myo.rhcloud.com/

Up-regulated or higher (144):
- Slc38a1 (solute carrier family 38, member 1)
- Ddc (dopa decarboxylase)
- Gm11451 (predicted gene 11451)
- Txnip (thioredoxin interacting protein)
- Adipoq (adiponectin, C1Q and collagen domain containing)
- Pck1 (phosphoenolpyruvate carboxykinase 1, cytosolic)
- Ighm (immunoglobulin heavy constant mu)
- Frem2 (Fras1 related extracellular matrix protein 2)
- Bmal1 (basic helix-loop-helix ARNT like 1)
- Pxdn (peroxidasin)
- Upk3b (uroplakin 3B)
- Slc38a4 (solute carrier family 38, member 4)
- Mmd (monocyte to macrophage differentiation-associated)
- Fbn1 (fibrillin 1)
- Sfrp2 (secreted frizzled-related protein 2)
- Acaca (acetyl-Coenzyme A carboxylase alpha)
- Rasd1 (RAS, dexamethasone-induced 1)
- Cyp2f2 (cytochrome P450, family 2, subfamily f, polypeptide 2)
- Sox4 (SRY (sex determining region Y)-box 4)
- Cfd (complement factor D)
- Pon1 (paraoxonase 1)
- Idh3b (isocitrate dehydrogenase 3 (NAD+) beta)
- Wdr6 (WD repeat domain 6)
- Slc41a3 (solute carrier family 41, member 3)
- Egr1 (early growth response 1)
- Scgb1a1 (secretoglobin, family 1A, member 1)
- Orm1 (orosomucoid 1)
- Clec7a (C-type lectin domain family 7, member a)
- Adtrp (androgen dependent TFPI regulating protein)
- Bex3 (brain expressed X-linked 3)
- Acly (ATP citrate lyase)
- Sulf2 (sulfatase 2)
- Marcks (myristoylated alanine rich protein kinase C substrate)
- Cox6a1 (cytochrome c oxidase subunit 6A1)
- Aspa (aspartoacylase)
- Col3a1 (collagen, type III, alpha 1)
- Cidea (cell death-inducing DNA fragmentation factor, alpha subunit-like effector A)
- Ccn3 (cellular communication network factor 3)
- Pde2a (phosphodiesterase 2A, cGMP-stimulated)
- Id4 (inhibitor of DNA binding 4)
- Col4a4 (collagen, type IV, alpha 4)
- Nr1d1 (nuclear receptor subfamily 1, group D, member 1)
- Srebf1 (sterol regulatory element binding transcription factor 1)
- LHFP
- Kdelr3 (KDEL (Lys-Asp-Glu-Leu) endoplasmic reticulum protein retention receptor 3)
- Tagln (transgelin)
- Cyp2e1 (cytochrome P450, family 2, subfamily e, polypeptide 1)
- Rdh16 (retinol dehydrogenase 16)
- Npc2 (NPC intracellular cholesterol transporter 2)
- Col1a2 (collagen, type I, alpha 2)
- Scgb3a2 (secretoglobin, family 3A, member 2)
- Cebpa (CCAAT/enhancer binding protein alpha)
- Smim5 (small integral membrane protein 5)
- Bpifa1 (BPI fold containing family A, member 1)
- Ltf (lactotransferrin)
- Dstn (destrin)
- Retnla (resistin like alpha)
- Cdo1 (cysteine dioxygenase 1, cytosolic)
- Itga8 (integrin alpha 8)
- Tmem51 (transmembrane protein 51)
- Slc25a1 (solute carrier family 25 (mitochondrial carrier, citrate transporter), member 1)
- Itm2a (integral membrane protein 2A)
- Fblim1 (filamin binding LIM protein 1)
- Mxra8 (matrix-remodelling associated 8)
- Polr1e (polymerase (RNA) I polypeptide E)
- Dhrs7 (dehydrogenase/reductase 7)
- Gpd1 (glycerol-3-phosphate dehydrogenase 1 (soluble))
- Hnrnpa0 (heterogeneous nuclear ribonucleoprotein A0)
- Enpp2 (ectonucleotide pyrophosphatase/phosphodiesterase 2)
- Fasn (fatty acid synthase)
- Plpp3 (phospholipid phosphatase 3)
- Col4a1 (collagen, type IV, alpha 1)
- Pygl (liver glycogen phosphorylase)
- Gas1 (growth arrest specific 1)
- Myh11 (myosin, heavy polypeptide 11, smooth muscle)
- Stk26 (serine/threonine kinase 26)
- Postn (periostin, osteoblast specific factor)
- Sybu (syntabulin (syntaxin-interacting))
- Rrad (Ras-related associated with diabetes)
- Jarid2 (jumonji and AT-rich interaction domain containing 2)
- Ebf1 (early B cell factor 1)
- Tet1 (tet methylcytosine dioxygenase 1)
- Acsm3 (acyl-CoA synthetase medium-chain family member 3)
- Myl9 (myosin, light polypeptide 9, regulatory)
- Gask1b (golgi associated kinase 1B)
- Tmem86a (transmembrane protein 86A)
- Cd1d1 (CD1d1 antigen)
- Muc16 (mucin 16)
- Ndn (necdin, MAGE family member)
- Tkt (transketolase)
- Myh7 (myosin, heavy polypeptide 7, cardiac muscle, beta)
- Hp (haptoglobin)
- Pxylp1 (2-phosphoxylose phosphatase 1)
- Anxa5 (annexin A5)
- Bex1 (brain expressed X-linked 1)
- Aoc3 (amine oxidase, copper containing 3)
- Aldh1a7 (aldehyde dehydrogenase family 1, subfamily A7)
- Hpgd (hydroxyprostaglandin dehydrogenase 15 (NAD))
- Col14a1 (collagen, type XIV, alpha 1)
- Bscl2 (BSCL2 lipid droplet biogenesis associated, seipin)
- Tceal9 (transcription elongation factor A like 9)
- Afdn (afadin, adherens junction formation factor)
- Cbr2 (carbonyl reductase 2)
- Arxes2 (adipocyte-related X-chromosome expressed sequence 2)
- Adig (adipogenin)
- Akap12 (A kinase anchor protein 12)
- C1qtnf2 (C1q and tumor necrosis factor related protein 2)
- Rarres2 (retinoic acid receptor responder (tazarotene induced) 2)
- Prkar2b (protein kinase, cAMP dependent regulatory, type II beta)
- Slc24a3 (solute carrier family 24 (sodium/potassium/calcium exchanger), member 3)
- Sparc (secreted acidic cysteine rich glycoprotein)
- Ezr (ezrin)
- Aqp7 (aquaporin 7)
- Trarg1 (trafficking regulator of GLUT4 (SLC2A4) 1)
- Tmem45b (transmembrane protein 45b)
- Vstm4 (V-set and transmembrane domain containing 4)
- Col1a1 (collagen, type I, alpha 1)
- Ankrd50 (ankyrin repeat domain 50)
- Ddah2 (DDAH family member 2, ADMA independent)
- Acta2 (actin alpha 2, smooth muscle, aorta)
- Aplnr (apelin receptor)
- Gpd2 (glycerol phosphate dehydrogenase 2, mitochondrial)
- Kcnj8 (potassium inwardly-rectifying channel, subfamily J, member 8)
- Scd1 (stearoyl-Coenzyme A desaturase 1)
- Col4a2 (collagen, type IV, alpha 2)
- Ndrg4 (N-myc downstream regulated gene 4)
- Ecm2 (extracellular matrix protein 2, female organ and adipocyte specific)
- Slc36a2 (solute carrier family 36 (proton/amino acid symporter), member 2)
- Lrrn4 (leucine rich repeat neuronal 4)
- Scgb3a1 (secretoglobin, family 3A, member 1)
- Cers4 (ceramide synthase 4)
- Tceal8 (transcription elongation factor A (SII)-like 8)
- Klhl30 (kelch-like 30)
- Nrep (neuronal regeneration related protein)
- Gpm6a (glycoprotein m6a)
- Ucp1 (uncoupling protein 1 (mitochondrial, proton carrier))
- Cirbp (cold inducible RNA binding protein)
- Ca3 (carbonic anhydrase 3)
- Lrrc3b (leucine rich repeat containing 3B)
- Dpysl3 (dihydropyrimidinase-like 3)
- Rbp4 (retinol binding protein 4, plasma)
- Col6a1 (collagen, type VI, alpha 1)
- Ifi27 (interferon, alpha-inducible protein 27)
- Loxl2 (lysyl oxidase-like 2)
